Organism: Homo sapiens
Source: Harmonizome dataset NIBR DRUG-seq U2OS MoA Box Gene Expression Profiles
Set type: drug perturbation
Association: gene-drug perturbation associations by differential expression of gene following drug perturbation
Measurement: gene expression by RNA-seq

Increased expression (2):
RPS16, MT2A

Set: AD-55-WK61_0.1uM
Dose=0.1uM, N-(4-(tert-Butyl)phenyl)-4-(pyridin-4-ylmethyl)isoquinolin-1-amine, RAF Inhibitor targeting BRAF, RAF1 (Novartis, 10090393)
Link: https://pubchem.ncbi.nlm.nih.gov/compound/10090393
